Organism: Homo sapiens
Source: Enrichr library RNAseq Automatic GEO Signatures Human
Set type: genes differentially expressed between conditions of a GEO RNA-seq study

Up-regulated or higher (250):
ACTN1, ADAM17, ADCY3, AGO2, AKIRIN2, AL034550.1, ALAS1, ANKH, ARAP2, ARHGEF1, ARID3B, ASTL, ATF3, ATG101, B3GAT1, BACH2, BAIAP2, BIRC3, BTG1, BZW1, C20orf204, CARD11, CBFB, CCDC78, CCR4,
CD248, CD69, CD72, CD83, CDK17, CDKN1A, CEMIP2, CEP170B, CFLAR, CHAC1, CHD4, CHPF2, CHRNA3, CLIC1, CLSTN3, COL6A1, COL6A2, CSRNP1, DBH, DDR1, DGKA, DGKH, DMPK, DMWD, DUSP2,
DUSP5, EAF1, EFHD2, EGR1, EGR2, EGR3, EGR4, EIF1, ELF1, ELFN1, ENTPD2, ERBIN, ETV5, EVL, FBRS, FBXO46, FERMT2, FGFR1, FHL2, FKBP9, FLNA, FLT1, FMNL3, FOS, FTH1,
GABPB1, GATA3, GIPR, GLIPR1, GNA15, GNL1, GPR65, GPRIN1, HDAC7, HIC1, HIVEP3, HLA-A, HLA-E, HOMER1, IER2, IER3, IFNGR2, IL16, IL21R, IL27RA, IL2RB, IL2RG, IL4R, ITK, ITPRIP,
JAG1, JUNB, JUND, KBTBD2, KCNK5, KDM6B, KLF10, KREMEN2, LAT, LATS1, LCP1, LCP2, LIMA1, LIMD2, LPAR5, LTB, MAP3K14, MCL1, MDGA1, MEF2D, MFSD6, MICAL1, MIDEAS, MKI67, MLLT6,
MRC2, MTF2, MUC2, MYADM, N4BP3, NAB1, NAB2, NEMP1, NFATC3, NFE2L2, NFKB1, NFKB2, NFKBIA, NFKBID, NFKBIE, NINJ1, NOL4L, NPDC1, NR4A1, OSGIN1, P2RY11, PALD1, PDGFA, PER1, PGBD5,
PHLDB1, PIK3C2B, PIM3, PKM, PLEKHG2, PMAIP1, PPP1R15A, PPP1R15B, PPP1R16B, PPP1R18, PPP3CA, PRDM8, PRKCD, PRKD2, PTPN7, PTPRE, QSOX1, RAB8B, RASAL3, RASSF2, RBM38, RCC2, RCOR1, REL, RELB,
RGL2, RGS16, RNF19A, RUNX3, SAMD10, SAMSN1, SDC4, SEMA7A, SEPTIN5, SERTAD1, SGK1, SH2B3, SH2D3C, SIT1, SKI, SLC2A3, SLC35G2, SLC6A8, SLC7A1, SLC7A11, SLC7A5, SPRY4, SPSB1, SRXN1, ST8SIA4,
STARD5, STAT5A, SYTL1, TAPBP, TBC1D10C, TESK1, TFE3, TGFBR2, TMC6, TMC8, TMEM121B, TNFAIP3, TNFRSF10B, TNFRSF1A, TNFSF10, TPM4, TPST2, TRAC, TRAF3, TRAF4, TRGV3, TRGV4, TRIM38, TSC22D4, TSPAN5,
TSPOAP1, TTC24, TTLL3, TXNRD1, UBXN10, USP27X, VASP, VEGFA, VGF, VGLL4, VMP1, VPS37B, VWA5B2, WDR26, YES1, ZBTB1, ZC3H12A, ZC3HAV1, ZFAND5, ZFP36, ZFP36L1, ZNF48, ZNF641, ZSWIM6, ZYX

Down-regulated or lower (250):
CACNA1H, NREP, ERLIN1, P2RY8, ALDH1B1, GRAP2, AHNAK, CAD, DGKE, LDLRAP1, SERINC5, GRAMD4, CORO2A, CDR2, BMP2K, AMER1, EEF2K, POU3F2, SMIM3, PPM1H, SLA, BAHCC1, MAT2A, SULT1A1, NUDT11,
LINC02693, XYLB, ZNF318, TARBP1, SEC31B, DOC2A, NBPF1, PITX1, CD1D, MARVELD1, BDH1, PIK3R3, CAMKK2, TXNIP, SLC11A2, TTYH2, ABCB10, WDR3, PIK3R1, SKP2, HK2, ADD3, PYCR3, ENTR1, RP5-862P8.2,
TRIM14, ARHGAP35, JAKMIP1, CNOT12, MLLT3, ARPP21, TBC1D30, TSPAN14, CXCR4, MYB, CHML, MYO7B, DFFB, CREB3L3, JPH1, LRRC20, TLE1, UCK2, LRRC45, PIP4K2B, CBX2, RAG1, SLC40A1, KCTD7, SLC25A30,
FAM117B, TRIM65, PLD6, PTEN, HUNK, NECTIN1, FAT1, FAM53B, SOX12, ZNF618, MZB1, NSD1, IKZF2, MTA3, ETS1, BCL2L11, PCYT2, LARP1, KIF5A, CDCA7, PHF7, PHF12, ZNF639, DHRS13, XYLT2,
POGK, CXCR3, MID1IP1, HS6ST1, THAP11, PPRC1, LRP8, PARP10, RHOH, ZBED4, CERCAM, CMPK2, TBC1D24, ZNF395, AKAP1, CHST12, SPTBN2, XPC, RUNX1, IFFO1, KLHL21, PALM2AKAP2, ZFP36L2, SYK, SLC2A1,
RAB3A, PLCL2, RIOX2, SELPLG, BCL7A, CMAHP, KCTD12, SMAD6, WFS1, TRIM8, NFIL3, RASGRP1, NUDT3, DGCR2, NR1D2, TCF12, PRMT2IP, LZTS1, POLR1G, FLNB, SEPTIN3, E2F2, RTL6, SLC12A9, RALGDS,
TRERF1, PLCXD1, DHX33, LRFN1, ZDHHC23, TRIM46, PMEPA1, LPCAT1, RIMS3, DIS3L, CDCA7L, RTL10, KDM2B, IRS1, ASAP2, GAS2L1, CELSR3, PNMA2, ZMYM3, TUB, SLC25A29, PCYOX1, PDE7A, ZYG11B, SIPA1L2,
PRRT4, LIMS2, MYC, MGAT4A, DENND3, MTMR4, UBTF, MED12L, ENDOD1, RAB11FIP5, PTPN6, MOCS1, HOXD13, TERT, ASB13, TNRC6C, ANKMY2, MFHAS1, PRR12, TFAP4, SMAD1, LPCAT4, SCD, PODXL, DUSP7,
PDE3B, NEIL3, NKX3-1, VPS26B, B4GAT1, CAMK2G, TBC1D14, DYNC1H1, RTN4RL1, EVPL, SSBP2, SLC5A3, FGFR3, FANCE, RUBCNL, TSHR, ACVR2B, BCL11B, ZNF280D, PCDH9, PPARGC1B, PLEC, RNF145, UBL4A, ATP8A2,
IDH1, AFF1, TRIM25, ZNF521, SEMA3G, RRP1B, DPYSL2, TJP2, UBE2O, GLI3, CDKN2C, PEX5, PPM1K, TBC1D8, NKX2-1, PALS1, HOXA13, ZFYVE21, GRK3, LRRC14, RAP1GAP2, USP13, IKZF1, UBASH3A, DENND10

Gene list: Calcium Level Underlines Inducible GSE90718 3
Study: GSE90718
